Gene list: CPC006 A375 24H-l-690,488-10.0
Species: Homo sapiens
Database: Enrichr library LINCS L1000 Chem Pert
Set type: genes differentially expressed after treatment with a drug or compound
Resource: https://clue.io/

Up-regulated or higher (145):
- ABCE1 (ATP binding cassette subfamily E member 1)
- ABI2 (abl interactor 2)
- ACBD3 (acyl-CoA binding domain containing 3)
- ACTL7A (actin like 7A)
- ADAP1 (ArfGAP with dual PH domains 1)
- ADCY9 (adenylate cyclase 9)
- AFF1 (ALF transcription elongation factor 1)
- ALOX5AP (arachidonate 5-lipoxygenase activating protein)
- AMHR2 (anti-Mullerian hormone receptor type 2)
- ANK1 (ankyrin 1)
- AP3B1 (adaptor related protein complex 3 subunit beta 1)
- APOE (apolipoprotein E)
- ARID4B (AT-rich interaction domain 4B)
- ARID5B (AT-rich interaction domain 5B)
- ARL4A (ARF like GTPase 4A)
- ASB4 (ankyrin repeat and SOCS box containing 4)
- ATG9A (autophagy related 9A)
- BAG3 (BAG cochaperone 3)
- BMP1 (bone morphogenetic protein 1)
- BNC2 (basonuclin zinc finger protein 2)
- BRD3OS (BRD3 opposite strand)
- C2CD2L (C2CD2 like)
- CA3 (carbonic anhydrase 3)
- CAPZA2 (capping actin protein of muscle Z-line subunit alpha 2)
- CASKIN2 (CASK interacting protein 2)
- CBLL1 (Cbl proto-oncogene like 1)
- CCDC177 (coiled-coil domain containing 177)
- CCDC25 (coiled-coil domain containing 25)
- CCHCR1 (coiled-coil alpha-helical rod protein 1)
- CCND2 (cyclin D2)
- CDH8 (cadherin 8)
- CES1P1 (carboxylesterase 1 pseudogene 1)
- CFLAR (CASP8 and FADD like apoptosis regulator)
- CHAC1 (ChaC glutathione specific gamma-glutamylcyclotransferase 1)
- CHMP7 (charged multivesicular body protein 7)
- CLEC1B (C-type lectin domain family 1 member B)
- CLN3 (CLN3 lysosomal/endosomal transmembrane protein, battenin)
- CNPPD1 (cyclin Pas1/PHO80 domain containing 1)
- COPS7B (COP9 signalosome subunit 7B)
- COPS8 (COP9 signalosome subunit 8)
- CYP1A2 (cytochrome P450 family 1 subfamily A member 2)
- CYP2E1 (cytochrome P450 family 2 subfamily E member 1)
- CYTH1 (cytohesin 1)
- DAPK1 (death associated protein kinase 1)
- DCAF11 (DDB1 and CUL4 associated factor 11)
- DDB2 (damage specific DNA binding protein 2)
- DGCR6L (DiGeorge syndrome critical region gene 6 like)
- DLG5 (discs large MAGUK scaffold protein 5)
- DTL (denticleless E3 ubiquitin protein ligase adapter)
- DTX2 (deltex E3 ubiquitin ligase 2)
- DUSP22 (dual specificity phosphatase 22)
- DYNC1LI2 (dynein cytoplasmic 1 light intermediate chain 2)
- DYNLT3 (dynein light chain Tctex-type 3)
- EI24 (EI24 autophagy associated transmembrane protein)
- ELAVL2 (ELAV like RNA binding protein 2)
- ELK4 (ETS transcription factor ELK4)
- ENC1 (ectodermal-neural cortex 1)
- ESM1 (endothelial cell specific molecule 1)
- EXOSC4 (exosome component 4)
- FAH (fumarylacetoacetate hydrolase)
- FAM163A (family with sequence similarity 163 member A)
- FAM182B (family with sequence similarity 182 member B)
- FAT2 (FAT atypical cadherin 2)
- FBXO9 (F-box protein 9)
- FERMT2 (FERM domain containing kindlin 2)
- FOXI1 (forkhead box I1)
- FSD1 (fibronectin type III and SPRY domain containing 1)
- FZD9 (frizzled class receptor 9)
- GCLC (glutamate-cysteine ligase catalytic subunit)
- GJD2 (gap junction protein delta 2)
- GMFB (glia maturation factor beta)
- GNL3L (G protein nucleolar 3 like)
- H1-10 (H1.10 linker histone)
- HERC5 (HECT and RLD domain containing E3 ubiquitin protein ligase 5)
- HOXC10 (homeobox C10)
- HRH1 (histamine receptor H1)
- HTR2C (5-hydroxytryptamine receptor 2C)
- HTR3A (5-hydroxytryptamine receptor 3A)
- HUNK (hormonally up-regulated Neu-associated kinase)
- ICAM2 (intercellular adhesion molecule 2)
- IFNW1 (interferon omega 1)
- IFT122 (intraflagellar transport 122)
- IGF1R (insulin like growth factor 1 receptor)
- IGHM (immunoglobulin heavy constant mu)
- IGKC (immunoglobulin kappa constant)
- IL16 (interleukin 16)
- IL9R (interleukin 9 receptor)
- INPP5B (inositol polyphosphate-5-phosphatase B)
- INSL3 (insulin like 3)
- IQCK (IQ motif containing K)
- ITCH (itchy E3 ubiquitin protein ligase)
- ITGB1BP1 (integrin subunit beta 1 binding protein 1)
- ITIH4 (inter-alpha-trypsin inhibitor heavy chain 4)
- ITSN1 (intersectin 1)
- JPH3 (junctophilin 3)
- KBTBD2 (kelch repeat and BTB domain containing 2)
- KCND3 (potassium voltage-gated channel subfamily D member 3)
- KCNJ5 (potassium inwardly rectifying channel subfamily J member 5)
- KCNMA1 (potassium calcium-activated channel subfamily M alpha 1)
- KLHL20 (kelch like family member 20)
- LOC440434
- MAGOHB (mago homolog B, exon junction complex subunit)
- MAPK14 (mitogen-activated protein kinase 14)
- MAPRE3 (microtubule associated protein RP/EB family member 3)
- MARS1 (methionyl-tRNA synthetase 1)
- MLEC (malectin)
- MOCS2 (molybdenum cofactor synthesis 2)
- MPC2 (mitochondrial pyruvate carrier 2)
- MSX1 (msh homeobox 1)
- NPAS1 (neuronal PAS domain protein 1)
- NR0B1 (nuclear receptor subfamily 0 group B member 1)
- NR0B2 (nuclear receptor subfamily 0 group B member 2)
- NR1H2 (nuclear receptor subfamily 1 group H member 2)
- NR4A3 (nuclear receptor subfamily 4 group A member 3)
- NSUN5 (NOP2/Sun RNA methyltransferase 5)
- NSUN5P1 (NSUN5 pseudogene 1)
- NUDT18 (nudix hydrolase 18)
- NUP214 (nucleoporin 214)
- P2RY2 (purinergic receptor P2Y2)
- P4HTM (prolyl 4-hydroxylase, transmembrane)
- PGAM1 (phosphoglycerate mutase 1)
- PGGT1B (protein geranylgeranyltransferase type I subunit beta)
- PHKA1 (phosphorylase kinase regulatory subunit alpha 1)
- PIP4K2A (phosphatidylinositol-5-phosphate 4-kinase type 2 alpha)
- PRPF4 (pre-mRNA splicing tri-snRNP complex factor PRPF4)
- PRPH (peripherin)
- PRR14 (proline rich 14)
- PRX (periaxin)
- SASH3 (SAM and SH3 domain containing 3)
- SHC1 (SHC adaptor protein 1)
- STAT3 (signal transducer and activator of transcription 3)
- STK39 (serine/threonine kinase 39)
- SYNE2 (spectrin repeat containing nuclear envelope protein 2)
- TAPBPL (TAP binding protein like)
- TCP11L1 (t-complex 11 like 1)
- TLE4 (TLE family member 4, transcriptional corepressor)
- TNFAIP8 (TNF alpha induced protein 8)
- TRAM2 (translocation associated membrane protein 2)
- TXNRD1 (thioredoxin reductase 1)
- UBQLN2 (ubiquilin 2)
- VAMP2 (vesicle associated membrane protein 2)
- WASHC3 (WASH complex subunit 3)
- WHRN (whirlin)
- WSB1 (WD repeat and SOCS box containing 1)
- YME1L1 (YME1 like 1 ATPase)

Down-regulated or lower (133):
ACRV1, ACSBG1, ACTR5, ADCY1, ADCY2, AKR1C1, AKT1, ALX3, ANKRD36BP2, ANKRD55, APBB2, APEH, APPBP2, AQP1, ARHGAP25, ARHGEF2, ARHGEF40, ARID1A, ARMCX6, ASB1, ASIC2, ATG12, ATP2C1, ATP5MJ, ATP5PB,
ATP6V0A2, ATP6V0C, BABAM2, BCAT2, BGN, BSPRY, C2, CACNB1, CADM4, CALML4, CALML5, CAPNS1, CAPRIN1, CARMIL1, CASP10, CASP3, CCL5, CCT8, CDC42, CDH18, CDKL5, CDKN2D, CEACAM21, CEACAM7, CENPC,
CHI3L1, CLDN7, CNN3, COBLL1, COL11A2, COL4A6, COL5A1, COL5A3, DAXX, DDX23, DEPDC5, DHRS2, DNAJC1, DSCC1, EED, EGFL6, EGFR, EHMT1, ELMO1, EML3, EPHA3, EPS8, ESRRA, EXOSC4, FAM149A,
FAM149B1, FAM215A, FERMT2, FLT1, FOLH1, FUBP1, GCAT, GFER, GINS4, GJB1, GM2A, GMIP, GNAS, GNL3LP1, GRAMD1C, GTF2H4, GTF2H5, GTPBP4, H2AC8, H2BC9, H3C11, HFE, HGF, HLA-DMA, HMG20B,
HOXA10, HROB, HSD17B11, HSPB1, HSPH1, IGHM, ITGA2B, ITGB3, LPGAT1, MELK, MYL9, NENF, NNT, NR2F6, NUSAP1, OXCT1, PGRMC1, PHGDH, PIGB, PMP22, PMPCA, PNLIPRP2, POU5F1P4, PTPN1, RARB,
RPN1, SEC61A2, SH3BP5, SNTB2, ST3GAL6, TNIP1, YJU2, ZNF862
